Set: CPC007 HT29 6H-BRD-K67941506-10.0
Species: Homo sapiens
Database: Enrichr library LINCS L1000 Chem Pert
Set type: genes differentially expressed after treatment with a drug or compound
Resource: https://clue.io/

Up-regulated or higher (35):
- LOX (lysyl oxidase)
- CUL4B (cullin 4B)
- CIB2 (calcium and integrin binding family member 2)
- ABCD3 (ATP binding cassette subfamily D member 3)
- KLHL26 (kelch like family member 26)
- PHGDH (phosphoglycerate dehydrogenase)
- PRB1 (proline rich protein BstNI subfamily 1)
- ACTL7A (actin like 7A)
- RNF34 (ring finger protein 34)
- KRT19P2 (keratin 19 pseudogene 2)
- PCBD1 (pterin-4 alpha-carbinolamine dehydratase 1)
- SGF29 (SAGA complex associated factor 29)
- CACNA1I (calcium voltage-gated channel subunit alpha1 I)
- GFRA3 (GDNF family receptor alpha 3)
- BRAP (BRCA1 associated protein)
- CANX (calnexin)
- PTMA (prothymosin alpha)
- DNAJC4 (DnaJ heat shock protein family (Hsp40) member C4)
- DRD3 (dopamine receptor D3)
- PRDM4 (PR/SET domain 4)
- NR4A2 (nuclear receptor subfamily 4 group A member 2)
- LIN7A (lin-7 cell polarity scaffold A)
- ICAM1 (intercellular adhesion molecule 1)
- IDUA (alpha-L-iduronidase)
- ALDH3A1 (aldehyde dehydrogenase 3 family member A1)
- SNX7 (sorting nexin 7)
- NSUN6 (NOP2/Sun RNA methyltransferase 6)
- COPS7B (COP9 signalosome subunit 7B)
- ARHGEF18 (Rho/Rac guanine nucleotide exchange factor 18)
- ADRB3 (adrenoceptor beta 3)
- CHMP3 (charged multivesicular body protein 3)
- KLHL9 (kelch like family member 9)
- CLCA2 (chloride channel accessory 2)
- ASAP3 (ArfGAP with SH3 domain, ankyrin repeat and PH domain 3)
- ALOX5AP (arachidonate 5-lipoxygenase activating protein)

Down-regulated or lower (35):
ACTL8 AK2 ALDH1A3 ANGPT2 ATP5PO BCL7A BNC2 CA14 CBLB CCNC CHCHD7 CLN5 CLNS1A CSNK1G1 CYB561 CYP4A11 DHDDS DPF2 EPB41L2 GMNN GNAS GOLGA1 HBB KNL1 MMP2
NFIB NFKBIA NUP85 PGAM1 PRKAG2 PRKCQ SEC22B ZWILCH ZWINT ZXDB
